Gene set: MGS57 Murine extraocular v jaw PMID 11572940
Species: Mus musculus
Database: Enrichr library SysMyo Muscle Gene Sets
Study: PMID:11572940
Set type: genes differentially expressed in disease samples or models against controls
Resource: http://sys-myo.rhcloud.com/

Down-regulated or lower (36):
- St3gal5 (ST3 beta-galactoside alpha-2,3-sialyltransferase 5)
- Tfrc (transferrin receptor)
- Ppp1r3c (protein phosphatase 1, regulatory subunit 3C)
- Pkia (protein kinase inhibitor, alpha)
- Grina (glutamate receptor, ionotropic, N-methyl D-aspartate-associated protein 1 (glutamate binding))
- Eif4g3 (eukaryotic translation initiation factor 4 gamma, 3)
- Cib2 (calcium and integrin binding family member 2)
- Kif1b (kinesin family member 1B)
- Snta1 (syntrophin, acidic 1)
- Psme4 (proteasome (prosome, macropain) activator subunit 4)
- Cebpb (CCAAT/enhancer binding protein beta)
- Kpna1 (karyopherin subunit alpha 1)
- Phka1 (phosphorylase kinase alpha 1)
- Mapk14 (mitogen-activated protein kinase 14)
- Fbp2 (fructose bisphosphatase 2)
- Cmbl (carboxymethylenebutenolidase homolog)
- Cd164 (CD164 antigen)
- Slc38a4 (solute carrier family 38, member 4)
- Pdlim3 (PDZ and LIM domain 3)
- Ccdc6 (coiled-coil domain containing 6)
- Rcan1 (regulator of calcineurin 1)
- Drap1 (DR1 associated protein 1)
- Myom2 (myomesin 2)
- Slc37a4 (solute carrier family 37 (glucose-6-phosphate transporter), member 4)
- Dpp8 (dipeptidylpeptidase 8)
- Ank1 (ankyrin 1, erythroid)
- Ankrd2 (ankyrin repeat domain 2)
- Kpna3 (karyopherin subunit alpha 3)
- Cav3 (caveolin 3)
- Capn3 (calpain 3)
- Six2 (sine oculis-related homeobox 2)
- Ssr3 (signal sequence receptor, gamma)
- St3gal6 (ST3 beta-galactoside alpha-2,3-sialyltransferase 6)
- Gzmm (granzyme M (lymphocyte met-ase 1))
- Cd55b (CD55 molecule, decay accelerating factor for complement B)
- Reep1 (receptor accessory protein 1)
